Organism: Homo sapiens
Source: Harmonizome dataset LINCS L1000 CMAP Chemical Perturbation Consensus Signatures
Set type: small molecule perturbation
Association: gene-small molecule associations by differential expression of gene following small molecule perturbation
Measurement: gene expression by L1000 assay

Increased expression (268):
BECN1 DECR1 DYNLT1 POP4 H2AC14 POLR3K PVT1 PI15 SIM2 TIMM22 PARP11 PFDN2 BZW1 GUCY2D N4BP2L2 HMGN1 TRAK2 S100A4 ANXA9 PARD6B RAB5IF RAD52 KITLG MED4 LIN7A
USP39 PSMA4 GALR1 CYP1A1 KDELR2 PGC PRUNE1 SRSF3 MYO16 POP1 EXOSC8 RAN GNL3 ATAD5 TMC7 H2AC13 SRSF7 BICDL1 RFC3 EBNA1BP2 NDC1 NAA50 PDS5B PSME4 ANAPC1
ILF2 H3-3B PCNP STYK1 H4C7 DAP3 ZNF334 TRPM2 BZW2 SOCS2 CC2D2B CCT4 ZNF613 SNRPD3 PDE1B P2RY10 TSPAN32 NKX2-5 MLH1 IL4 NEIL3 ACTR2 BMP7 UCN ADGRF1
SRCAP ANKRD49 NAA11 CCT3 RCN2 FAT1 DLX4 EFHC2 RPL12 WNT3 TEX30 WTAP TXNL4A FGF5 SDHB SCTR NIT2 RLN1 SPCS1 OR51E2 ZNF442 PDX1 SEMA4F C3orf52 RAD51C
PEX13 TDRD1 USP1 FEZ1 ANKRD1 ARPC5 CCT5 IFNG AGMAT DCLRE1A SAV1 UBP1 FAU NDUFAF5 FAM76A ZNF460 POM121L2 UTP6 MKRN3 ZFP2 LSM8 CD40LG TRIP13 CPAP SLC25A30
LYPD3 EXT1 NCAPD3 TMED10 CENPA MTNR1A SLC5A7 CARS2 TSPAN3 PPP1R2C EED APLP2 GPD2 DNA2 NPTN NIPSNAP1 HNRNPC DLGAP1 C11orf21 NIT1 GABRG3 PTGS2 SLITRK2 XPO1 SMC4
FOXC1 PAGE4 GHRH NUP155 MRPL35 MSMB UCP1 PYGO1 UBA6 LPAR2 PSMA1 SLC6A11 MTMR10 TWSG1 TSPYL1 RRM1 NCOA4 CHMP4A ENPP1 ESR2 EFHC1 SYPL1 ZNF440 FCF1 SERBP1
KIF5C LYZL6 SMARCA5 PRKAA2 TOP2B CHMP2B CDT1 SS18L2 NDUFAF3 PRKD3 SP100 TIMM23 ADGRE1 RPL26L1 KIF25 ASMTL-AS1 IL2 LTBP1 MTREX H2AJ NEK3 CARD14 UBE3C MMP20 TBX4
UXS1 NOTCH2 RAB27B ADPGK STK3 OR1F2P CABP2 RHOA RAB40AL ZNF337 USP9Y SFMBT1 TMEM156 PPIH MED31 ELOA2 POLR2G DCK RHBG WDHD1 EOGT SLC5A4 AFF3 CENPN CCT6A
LINC00472 LLPH ARFIP2 WNT16 FIRRM BMPR2 CR2 RPS2 C11orf58 OTUD7B IFNA1 GPR87 PSMA2 PMS2P4 IFNW1 PSMA7 MGAT5 SEC24B TRIM5 CLUL1 RWDD2B ARNT2 CSTA BARX2 POLA2
MEPE PPP4R2 GINS1 DHRS2 SNX16 DYM ATP4B TMX1 CUX2 HAUS4 VWA7 TSSK1B WDR41 ADRB3 GRHPR COASY DZANK1 PTCD3

Decreased expression (208):
PPP1R11, PELI2, MMP12, ANGPTL2, JUP, MOCS1, SPSB1, EPB41L3, PLSCR4, KHDRBS3, DDAH2, ECHDC2, TMEM176B, PDGFRB, SPSB3, TLE1, KLF7, TADA2A, TMEM176A, CDC42BPB, GRAMD4, LDLRAP1, CYTH4, AGL, CLDN5,
PABPC4, PLPP3, GARRE1, CBX7, RTL8C, MKNK2, RYBP, WDR45, FAIM, TNIP2, MYLK, PLEKHO2, SOWAHC, PPFIBP2, LHPP, JUND, FLT1, RALGDS, PTP4A3, FAM13A, EDNRB, RNF122, PRR5, DUSP22, CD14,
MAPK13, A2M, ADD3, RCBTB2, BIN1, CSNK1E, CTSF, HEPH, LRRC32, SOX2, NDN, PCBD1, BTN3A1, NMRK1, CORO1B, ABLIM1, RNF44, PRKD2, ZBTB7A, SLC26A2, PITX2, FAM50B, HOMER2, PLCB4, OS9,
TRIOBP, SERPINF2, PTCH1, THSD7A, COL15A1, DNAJB2, ZNF444, SYF2, GNA11, SPRY2, MARK4, MNT, DLK1, BSDC1, PHF1, PRKAB1, IGFBP5, ACVR1B, CDK19, ITIH5, DUSP5, TMEM53, SUN2, CHD9, UBAP1,
ELMO1, CUTA, PHC2, MT1G, PTGER4, TBX3, P2RX4, RHOB, ITPKB, GDPD5, PHACTR4, RRP8, TCF7, LDB2, GAREM1, ARID1A, KIAA0319L, TRIB2, TNFSF10, ADGRG1, SIK2, INPP4A, TMEM204, CNNM2, DUSP6,
NID1, ITGA9, UBE2J1, TXLNA, GIMAP5, PRAF2, PALM, TLE5, UBXN7, CHGA, POU2AF1, CRYBG3, ARHGEF5, ZMIZ1, AVIL, PRUNE2, INSR, NELFA, MINK1, STX18, RGS5, DEFB4A, MAPK7, LPAR6, GLG1,
PER3, STS, ZFHX3, CPEB1, KAT6B, TMEM39B, SERPINB1, VASH1, HELZ, MMUT, SAFB, WNT5A, VPREB1, APOL1, PGBD5, MAN2A1, NMNAT2, SPARC, INHBC, TTC17, EPHX1, PUM1, GIMAP4, NFASC, FAM193A,
PEBP1, MPST, PPP1R10, ZNF423, SLC2A3, BRD2, PLXNA3, CD93, VAMP1, ELL, DACT1, TIAM1, DHDDS, EXOC2, SPRED2, LGR4, EHD3, MZB1, RAB7A, CALCOCO1, SETBP1, BTN3A2, TCF25, TSC2, PRDM1,
ABLIM3, PNRC1, MAN1C1, NAB2, HCK, TTLL7, PPARD, TNS3

Gene set: BRD-K23316938
